# AE-52-XF72_0.01uM

Organism: Homo sapiens
Source: Harmonizome dataset NIBR DRUG-seq U2OS MoA Box Gene Expression Profiles
Set type: drug perturbation
Association: gene-drug perturbation associations by differential expression of gene following drug perturbation
Measurement: gene expression by RNA-seq

Dose=0.01uM, Dichlorphenamide, Carbonic Anhydrase Inhibitors targeting CA1, CA3, CA4, CA5A, CA8, CA11, CA12, CA5B, CA10 (Novartis, 3038)

Increased expression (6):
APRT, CST3, CD300LB, ELOB, PSMD12, LGALS1

Decreased expression (2):
- LRRC37B (leucine rich repeat containing 37B)
- CCNI (cyclin I)

Link: https://pubchem.ncbi.nlm.nih.gov/compound/3038
